BRD-K79568363
Homo sapiens, Harmonizome dataset LINCS L1000 CMAP Chemical Perturbation Consensus Signatures

Set type: small molecule perturbation
Association: gene-small molecule associations by differential expression of gene following small molecule perturbation
Measurement: gene expression by L1000 assay

Increased expression (191):
PAPSS1 SLC17A9 COL5A1 MPHOSPH10 MTDH OLFML2B EHD4 PRSS1 CCNG1 PPP2CA TAF2 SMC3 DEFB1 CSE1L YES1 RBBP8 P3H1 SEPTIN11 FAM171A1 FAT4 CH25H EIF4G3 MAPK6 CREB3L1 NPR2
CDH11 HTRA2 DHRS1 CR1 EPYC COL5A2 AQP5 RAB2A COPB1 POFUT1 SENP6 C11orf24 SAA4 VCAN STX11 TJP2 PITRM1 MYCBP2 MATN1 EMC2 ACTB LRPPRC MALT1 SYPL1 SPP1
ARL4D RDH11 TSG101 EXTL2 STRN3 FRMD4B TMEM87A VPS13B SLFN12 COPS8 TSLIG3A GCNT1 RALBP1 HSD17B12 DNAJC1 SCFD1 CASS4 ANKRD27 BACE1 FNDC3A NPC1 ATP10A SPIN1 MAG CCT6A
OLFML3 SKIC3 THOC1 UFL1 BTN2A3P CLDN10 GUCY1B1 NUCB2 ATP2C1 COPS2 PSMA2 LMCD1 LRRC32 UXT HSP90AB1 VWA8 ROCK1 USP20 WWC2 MFAP2 SLC25A32 RPN2 CPN2 GNL1 MPIG6B
CLDN16 F7 RBM15B KIF1B RCN2 NDUFV2 APLNR DCTN6 PCDH17 VAMP7 GDF5 HDAC2 TCERG1 KCNQ1DN TAF1D VAPA PSMG2 MPZL1 FGL1 EHBP1 KHDRBS1 NRDC SLC39A6 C1GALT1 ZC3H13
UPK1B NNMT IBA57 WDR1 INS COPB2 IPO5 TRPV4 ANKS1A DOK5 NFIL3 CD46 SERTAD2 SLC43A3 FBXL4 CSNK1G3 PPP1R16B TSPY1 OR2H1 CSTF3 PTPN11 NUP160 INPP1 SMYD2 FIBP
VGLL3 CORT LTA FTSJ1 UBL3 BHMT2 PCDHB12 PDE4DIP SLPI ATP7B SLC12A8 SPAG6 GJB1 GLO1 IL21R USP8 KIF13B LPIN2 MSH2 CALCA EXTL3 PLPP1 WSB2 PYGL ACTL6B
MUC5B MGAT2 GFPT1 ABCC4 GCA GALNT2 EYA3 HTATSF1 TRIP6 TASOR CDC50A SNAI2 TWSG1 PRDX4 SH3PXD2A NAA50

Decreased expression (344):
C1orf21, TRIM45, PHKA1, KRT32, PIN4, TRADD, PEX11A, CFD, PLP2, PTPRF, TMEM147-AS1, BCO1, CSNK1D, UBE2L3, FKBP4, ADAM22, SLC26A3, OCEL1, PAFAH2, APOBEC1, KIF13A, ATP1B2, RDH5, CLCA1, MYO1A,
CHST5, SPECC1L, TUBAL3, FAM120C, ADTRP, SLC28A2, KRABD4, ANKH, LZTR1, KRT85, VIPR1, DNAL4, PPP1R14D, SORCS3, THAP7, PDK2, ATP1A2, RNF186, ZDHHC8BP, EPB41L4A, THOC5, ZFP2, TRMT2B, GGT1, SNAP29,
RPS6KA6, ABCD2, MRNIP, SGF29, TCN2, XPNPEP3, MTARC2, TIMP4, MARCKSL1, SYNJ2BP, KIAA0319L, NFIB, GRAMD1B, DNMT3L, SLC25A1, MGST2, GGA2, ANKRD40CL, HESX1, ZNF235, SNRPN, ADAMTS12, ZNF484, NOC4L, SPATA6,
SI, CNNM3, KIAA0753, RHPN1-AS1, SULT1B1, SLCO1C1, GABBR1, GGTLC1, CYP4B1, MTMR12, ZNF785, AGRP, MT1F, ZSCAN9, CHMP1A, COQ6, NDUFS6, OAZ3, ADAT1, MUC3A, GPRASP3, AP3S2, UQCR10, BLVRB, MLYCD,
PAX6, FGF2, SNRPD3, CCDC82, CDH10, CNTN1, PKDREJ, LMOD1, DCLK2, SNTA1, ZNF500, PTPRK, H4C1, PNPLA4, BRINP1, NDUFA9, DPEP2, TRMU, PEX26, NOTCH2NLA, PPARGC1A, KLHDC8A, ACD, C10orf88, EDDM3A,
HSD3B1, ACTMAP, ANKEF1, MCHR1, PDE8B, NDUFB2, MCAT, SETD4, TRPM8, ZNF573, ZSCAN12, NBEA, KRT8, SCO2, TP53AIP1, MGAT4C, SCN1B, FBXL15, HSF4, BRINP3, NSUN5, PRR13, PRSS16, NME6, HEXA-AS1,
PAN2, CIAO3, ADAP2, CRKL, RAD51B, MAPK10, DENND2A, SH2B1, COQ7, KDM4B, TOP3B, ATP6V0D1, RCOR3, CDH17, PDK4, MUTYH, ZNF74, PTPRH, FAM169A, LINC01278, HNF4G, SFI1, TBX3, GCNT2, RFNG,
MED15, GLB1L2, MATCAP2, BCAN, SIGLEC1, ACADS, KCNIP1, TMEM254, KLHL22, SERHL2, ZNF675, PLAC1, B3GALT5, TAAR3P, DDT, ECI1, TSHR, HIRA, NUDT7, LYZ, SLC4A8, PVT1, HGS, NALF2, ZNF354A,
AGFG2, NETO2, CRIP1, QSOX1, EPB41L5, FABP7, EMC9, MRPS14, STARD5, RNFT2, DRG1, SLC13A2, RIMS2, CA5BP1, CD2BP2, LHCGR, TMC5, PIK3IP1, GOLGA6A, CXADR, CD44, TLE5, CITED1, HEMK2, TXN2,
CDCP1, CXXC4, NSUN5P1, TAS2R8, TWNK, MANBA, CADM4, OR7A17, RLBP1, OR3A1, MEP1B, ACACB, TRIM3, SULT1A2, P2RY4, FLCN, SURF1, ZBTB20, TERF2, NONO, KCNJ16, RIPK1, HDHD3, CEP112, MID2,
GTPBP1, SULT1A1, ARRB2, GPA33, BANP, SIDT1, GPS1, ZNF204P, SEZ6L, OCM2, GLOD4, GPR31, RNF40, SLC9A2, NEBL, MIR9-1HG, SF3A3, ZKSCAN4, NOVA1, ECHDC2, CRYGA, CDKN2C, KIF16B, ZKSCAN8, KCNK7,
GPD1, CHIT1, PGM5, MAGIX, KCNJ10, NUP62CL, NDUFA6, FBP1, MYBL1, FAM234B, ADGRL3, RAB36, NEU3, IQSEC2, HHLA2, ZMAT5, KRT19, RFPL3, POLR1HASP, PPP1R9A, TMEM63A, GABRA4, COL19A1, AVPR2, STX4,
P2RY1, WDR25, ALK, CIDEC, GRIN2B, DEFA5, PCDHB1, COMT, CHKB, TRIM52, PPIL2, HIRIP3, SLC26A10P, MTMR11, BCL3, UCKL1, B3GALT1, LINC01565, USB1, KRTAP2-4, TNMD, ZNF510, KIF22, OR10J1, FCGBP,
CWH43, FBXL18, HTR4, GPATCH2L, NAT2, SEMG1, CCHCR1, SLC15A2, ATP8B1, BDNF, ZNF480, ZFP30, COLGALT2, IFT70A, HRK, TRIM9, SYNM, RNF43, APRT
